Organism: Mus musculus
Source: Enrichr library RNAseq Automatic GEO Signatures Mouse
Set type: genes differentially expressed between conditions of a GEO RNA-seq study

Up-regulated or higher (250):
1810009A15Rik, 4930507D05Rik, Aasdhppt, Abcb1b, Abraxas1, Ackr3, Acss3, Adgrb3, AI429214, Aldh1a1, Alg1, Amz1, Ankrd29, Ankrd6, Ano3, Ap3m1, Arpin, Asb10, B3gnt5, B4galt5, BC022687, BC049715, Bclaf3, Bmp5, Bphl,
Btbd1, C2cd4c, Ccdc134, Ccnd1, Ccne1, Ccnyl1, Cdc5l, Cdsn, Cenpu, Cep126, Cep20, Cep78, Chek1, Cmklr1, Cnep1r1, Cnpy3, Cop1, Cpa2, Cse1l, Cul2, Cul4b, Cyp1b1, Cyria, Ddi2, Dhx29,
Dmac2l, Dnm3, Dph7, Dynlt1a, Ecd, Ecscr, Eda2r, Eef1akmt2, Eef2kmt, Efcab11, Efemp1, Elmod2, Elp4, Emc4, Emcn, Endod1, Eno3, Epdr1, Etaa1, Etfrf1, Exog, Extl2, Fam107a, Fermt2, Frmd5,
Gldc, Glmn, Glod4, Glt8d2, Gm10146, Gm10259, Gm10273, Gm10291, Gm10340, Gm11627, Gm14017, Gm14176, Gm14387, Gm15899, Gm20696, Gm27029, Gm28438, Gm3002, Gm3055, Gm3200, Gm3629, Gm3696, Gm4045, Gm43110, Gm5931,
Gm6733, Gmps, Gnl3, Grwd1, Gsta4, Hells, Hid1, Hmgb1-ps3, Hoga1, Hsd11b2, Ifi30, Il1rl2, Ing3, Ints12, Isca2, Jmjd7, Josd1-ps, Kansl2, Klhl4, Kyat3, Lcmt1, Ldhb-ps, Lgi2, Lig4, Lpar6,
Lrguk, Lrrc4, Lrrc40, Lsm5, Ly75, Lyplal1, Lyrm2, Mdp1, Mettl2, Mfap1b, Mkrn2, Mns1, Moap1, Mpc1-ps, Mroh2a, Mrps2, mt-Co2, Mtres1, Mtrnr2l7, Mxd3, Myo3b, Myo5b, Nae1, Ncapg2, Ncoa4,
Nipsnap1, Nr2c2ap, Nudcd1, Nudt15, Nup85, Orc5, Ormdl1, P4htm, Padi3, Paip2b, Paqr9, Pcdhga9, Pdcd5-ps, Pdzd11, Perp, Phactr3, Pih1d2, Pik3c2g, Pin1, Pms2, Pnrc2, Polr1e, Polr2l, Polr3g, Ppat,
Ppp1r7, Prex2, Ptgfr, Qrsl1, Rab20, Rhbdl1, Riok1, Rmp24, Rpap3, Rpl15-ps3, Rpl17-ps5, Rtraf-ps, Samd8, Sap18b, Scaper, Scn4a, Scrn3, Sdhaf4, Senp8, Serhl, Sgo1, Shisa4, Slc25a15, Slc25a16, Slc25a26,
Slc35a1, Slc35g1, Slc39a11, Slc6a15, Slc7a5, Smg8, Sms-ps, Sptssa, Ssna1, St3gal5, Stambp-ps1, Sumo1, Suv39h1, Tceal1, Tdp1, Tedc1, Tesc, Tfpi2, Thap12, Thbs3, Tigd3, Timm22, Tlcd3a, Tm4sf1, Tmem106c,
Tmem115, Tmem18, Trappc3, Trp53rkb, Trpc2, Trub2, Tspan6, Ttf2, Tusc2, Ube2n, Ublcp1, Ulk4, Vamp3, Vps36, Yars1, Zbtb3, Zc3hc1, Zfp213, Zfp459, Zfp879, Zfp930, Zfp938, Zfp939, Zfp955b, Zfp980

Down-regulated or lower (249):
1810049J17Rik, 2610005L07Rik, 5330438D12Rik, Dcc, Adamts19, Adamts8, Aldh1a2, Alox5, Ankrd23, Ap1s3, Apela, Arhgap22, Ark2c, Arl4c, Bnc1, Asph, Avil, Bcas1, Bhlhe40, Bmp4, Bnip3, Btg1, C3ar1, CAAA01147332.1, Calr4,
Cbfa2t3, Ccl28, Ccm2l, Ccng2, Cd47, Cdk6, Cebpb, Cep15, Cfap45, Chchd7, Cish, Cited2, Clcf1, Cldn5, Clmn, Cmip, Cntd1, Cobl, Col8a1, Col8a2, Coq8b, Cracd, Cracr2b, Crebzf, Csdc2,
D16Ertd472e, D830030K20Rik, Dennd4b, Dipk1a, Dlk1, Dusp5, Dyrk1b, Eeig1, Egln3, Ehbp1l1, Eml5, Eps8, Eps8l3, Erdr1x, Errfi1, Etv2, F11r, Fahd1, Fam171a2, Fam234b, Fancg, Fbxl6, Fbxo33, Fbxw9, Fnip1,
Foxc2, Foxl1, Foxo3, Frat1, Fzd1, Gas1, Gbp2, Gbp2b, Gbp7, Gdf6, Glcci1, Gm10268, Gm11110, Gm12537, Gm128, Gm14308, Gm18537, Gm2011, Gm21244, GM21897, Gm2237, Gm3005, Gm3194, Gm3383, Gm3468,
Gm3470, Gm3488, Gm3636, Gm5292, Gm6311, Gm8281, Gm8420, Gpat3, Gpm6a, H2-Q7, H2aj, Heca, Hexb, Hic1, Homer3, Hsd3b2, Id1, Ier2, Ier5l, Igfbp3, Il17rd, Il3ra, Irf2bpl, Irgm1, Jak3,
Jmjd6, Jsrp1, Jun, Jund, Kansl2-ps, Kcne3, Klf16, Klhl15, Klhl32, Klhl42, Lats2, Loxl1, Lrp2bp, Macrod1, Mamld1, Map1s, Mark4, Matn2, Mbd6, Mboat7, Mex3d, Mpp2, Mthfd1l, Mtss2, Myh7b,
Nacc2, Nanog, Ncoa4-ps, Nicol1, Ninj1, Nr4a2, Nrbf2, Olfml2b, Onecut2, Or51ab3, Osbpl7, P4ha2, Pcdhgb4, Pde3a, Pgp, Pik3ip1, Pitx2, Pkhd1l1, Pla2g12a, Plscr4, Pnpla2, Pou3f4, Ppfibp1, Ppp1r1b, Prickle3,
Prkcb, Procr, Prr22, Ptger4, Ptk2b, Ptpn21, Rab36, Rasl11b, Rbm38, Reg2, Rhbdf2, Rimbp3, Rnaseh2c, Rnf182, RP23-281F13.1, Rpl15-ps2, Rpl15-ps6, Rps2, Scand1, Sema6c, Sfrp1, Shank1, Six5, Slc12a5, Slc27a6,
Slc2a3, Slco5a1, Smtn, Socs2, Sox11, Spire1, Spon2, Srebf1, Stard10, Stc1, Stk38l, Tamalin, Tceal3, Tead3, Thsd7b, Timm23, Tm7sf3, Tmem140, Tmem151a, Tmem255a, Tnfaip3, Tnfrsf18, Tnk2, Tnni3k, Tpgs1,
Tpk1, Trim8, Trir, Tsc22d2, Tsc22d4, Ubald1, Unc45a, Unc79, Vldlr, Vps51, Wfdc1, Yjefn3, Ypel3, Zbtb49, Zfp108, Zfp217, Zfp385a, Zfp677, Zfp703, Zfp708, Zfp787, Zfp865, Zfta, Zmat4

Gene set: Kindlin Preserving Preventing Rupture GSE123280 1
Study: GSE123280
